# SLC37A3

Organism: Homo sapiens
Source: CM4AI KOLF21J CRISPRi Gene Perturbation Atlas, Harmonizome

Up-regulated genes (232):
ABCA9, ADAM7, ADIRF, ADRB1, AEBP2, AIRE, ALG10, AMDHD1, AMER3, ANXA1, ANXA10, AOC1, ASB15, ASIC4, ATP5MGL, AURKB, BCL2L12, BCL2L15, BSND, BTBD19, BTC, BTK, C16orf95, C18orf63, C22orf31,
C2CD4D, C6, CA5A, CAPS, CATSPERZ, CBLIF, CCDC9B, CCL25, CCN5, CCR8, CD160, CD3G, CD68, CDC20B, CEACAM8, CEP44, CFAP45, CFAP65, CFAP74, CFAP99, CHRNB4, CIMAP1D, CLEC14A, CLEC19A, CLEC20A,
CLEC4G, CNGB1, CNTF, CPB2, CPEB2, CPN2, CRH, CRYGN, CSTL1, CTXND1, CXCR4, DAO, DBH, DDI2, DHRS9, DOC2B, DRD5, ECM1, EMCN, ENTPD8, EPB42, EPCIP, ERMARD, ERMN, F2,
FAM199X, FAM228A, FEZF2, FKBP1C, FLI1, FMR1NB, FOXR1, FSCN3, FUT6, GABRD, GBP6, GCSAM, GDNF, GJA3, GLRA3, GNAT2, GOLGA6D, GOLGA8M, GPBAR1, GPR12, GPR179, GRAMD4, GRIN2C, GTF2H1, GUCY2F,
HAMP, HAND1, HBM, HCST, HECTD3, HELZ, HERPUD1, HHEX, HMGCLL1, IGFBP7, IGFL3, IL23R, IL9R, INKA1, IRS2, ISLR2, ITGA6, KCND3, KCNJ9, KLF2, LAMB4, LILRA4, LIX1, LOXL4, LUZP4,
MAEL, MAGEB3, MANBA, MAP3K7CL, MARCHF10, MGAT4D, MLC1, MS4A15, MSS51, MYO1A, MYOCOS, NAGA, NANOS3, NBPF20, NELL1, NFE2, NKAP, NOX1, NUTM2A, OOSP3, OR4D2, OR52N4, OR5B2, OR6J1, PADI1,
PANO1, PCDH11X, PCDHGA12, PCDHGA2, PDE4C, PEAR1, PELI3, PLET1, PNMA5, POGLUT1, POM121L2, POU4F1, PPIP5K1, PPM1K, PRB3, PRH2, PRKAG2, PRSS53, PSMA8, PSTPIP1, PTCD2, R3HDML, RAB6C, RAD21, RGS8,
RNF148, RNF181, RP1, SAMD8, SAP30, SGCA, SIX2, SLC22A10, SLC30A2, SLC6A5, SMIM45, SMLR1, SPEM1, SPTBN5, SSC5D, SSTR1, SSTR4, STARD6, STRIT1, SVEP1, SYNGR4, SYTL4, TAF9B, TBKBP1, TCEANC2,
TDO2, TEFM, TENM3, TEX101, TEX38, TFAP2A, TFEB, THRSP, TIGIT, TLX2, TM4SF1, TMEM130, TMEM176A, TMEM69, TNFRSF6B, TNFRSF9, TPBGL, TRMT10A, TRPA1, UAP1L1, VTA1, VWA3A, WASHC2A, WDR90, ZCCHC12,
ZIM2, ZNF101, ZNF655, ZNF785, ZNF804A, ZNF91, ZXDB
